Organism: Homo sapiens
Source: Enrichr library LINCS L1000 Chem Pert
Set type: genes differentially expressed after treatment with a drug or compound
Resource: https://clue.io/

Up-regulated or higher (38):
STK10 GRID2 ASRGL1 BRD3OS MARS1 CTRB2 ADCY9 MAIP1 ITGA8 PRAF2 TCERG1 C2CD5 GPD2 ITGAE DDX47 SLC27A3 DRD2 CEP76 FDFT1 RAC2 ALMS1 SNCA STX1A CABP5 CDHR1
EYA2 CDKN2A NUDT21 RRP8 POP4 TRIM13 CLPP GYS1 CASP1 BHLHE40 ADH5 MFNG ATN1

Down-regulated or lower (19):
C1orf116, CCND2, CIB2, CLCN7, CREBL2, DNAH9, ERC2-IT1, FEZ2, IFNA2, INKA2, KEAP1, MYDGF, NET1, NQO2, ODR4, P4HA2, PAK4, PTMA, SZRD1

Set: CPC015 MCF7 24H-fipronil-10.0
